Organism: Homo sapiens
Source: ChEA3 benchmark signatures
Content: genes that go down after a single transcription factor is knocked out, knocked down or overexpressed (GEO study)

Genes (261):
AADACL2, ABCA1, ABCA12, ABCA4, ACE2, ACP3, ADGRF4, ADGRL2, ADH7, AKR1C3, ALDH2, ALDH3B2, ALOX12B, AMTN, ANG, ANKRD35, ANKRD62, APOBEC3A_B, ARAP2, ARHGAP29, ARL5A, ARRDC3, ARRDC4, ATP10B, ATP13A4,
ATP13A5, ATP6V0A4, B3GALT5, BBOX1, BCAS1, BCL6, BDKRB1, BICDL1, BLNK, BNIPL, C1QTNF3-AMACR, CA12, CALB1, CALHM5, CALML5, CAPNS2, CARD17P, CASP14, CCDC126, CCDC69, CD36, CD86, CDKN2B, CEACAM7, CERS3,
CERS4, CES1, CES1P1, CHL1, CILP, CLCA2, CLEC2B, CLK4, CLTB, CMKLR2, COBLL1, COLCA1, CPEB2, CREBRF, CRNN, CRYAB, CSRP2, CSTA, CWH43, CXCR2, CYLD, CYP1A1, CYP2C18, CYP3A5, CYP4B1,
CYRIA, DAPL1, DEPTOR, DGAT2, DIO2, DLX5, DMKN, DSC1, DSG1, EEA1, EGLN3, ELOVL4, EPHX2, ERV3-1, FABP4, FABP5P3, FAM25C, FAM3D, FBXO32, FCGR3A, FETUB, FLG, FLG2, FLRT3, FLVCR2,
GBP2, GBP6, GCOM1, GGH, GJA1, GJB2, GJB6, GLRX, GLTP, GPD1L, GPLD1, GPNMB, GRAMD1C, GRHL1, GSTA4, H4C8, HCFC2, HRNR, IL20RA, IRAG2, KAT2B, KDM7A, KLF3-AS1, KLF8, KLK12,
KLK14, KRT1, KRT10, KRT16, KRT2, KRT3, KRT76, KRT77, KRT9, KRTDAP, LCE3D, LIG4, LIPM, LY6G6C, LYST, MAF, MAL, MANSC1, MEIS1, MFAP3L, MGLL, MID2, MIR22, MIR224, MIR23B,
MIR3074, MPP7, MSMB, MUC15, MX2, MYCBP2, NAMPT, NCF2, NDRG4, NIPAL2, NLRP10, NOD2, NPL, NTS, NUPR1, OGFRL1, OLFM4, PALMD, PDZK1IP1, PGLYRP3, PGLYRP4, PLA2G2A, PLBD1, PLD1, PMFBP1,
PNLIPRP3, PPFIBP2, PPP2R2C, PUS10, RAET1E, RAET1L, RAI14, RASSF9, RDH12, RNASEL, RNF217, RORA, RPTN, RSAD2, RUFY3, S100A12, S100A4, S100A7, S100A7A, S100A8, S100A9, SBSN, SC5D, SCEL, SDCBP2,
SDR9C7, SEMA3C, SEMA6D, SERPINB12, SERPINB3, SERPINB4, SFTPD, SGPP2, SLC10A6, SLC15A1, SLC16A7, SLC24A3, SLC28A3, SLC39A2, SLC5A1, SLC60A1, SLC9A4, SMPDL3A, SNORA70F, SNORD116-8, SPINK5, SPINK7, SPRR1A, SPRR1B, SPRR2A,
SPRR2E, SPRR2F, SPRR3, SPTLC3, SPTSSB, SSBP2, ST6GALNAC1, SWT1, SYTL5, TENM2, TENT5B, TGM5, THEM5, TM4SF19, TMEM154, TMEM40, TMEM45A, TMEM63C, TMPRSS11A, TMPRSS11D, TMPRSS11E, TMPRSS11F, TMPRSS13, TPRG1, UPK2,
VAMP4, VLDLR, WFDC12, WFDC5, ZC3H6, ZNF204P, ZNF354A, ZNF420, ZNF750, ZNF81, ZNF823

Experiment: ZNF750 KD HUMAN GSE38039 CREEDSID GENE 204 DOWN
